Organism: Homo sapiens
Source: Harmonizome dataset LINCS L1000 CMAP Chemical Perturbation Consensus Signatures
Set type: small molecule perturbation
Association: gene-small molecule associations by differential expression of gene following small molecule perturbation
Measurement: gene expression by L1000 assay

Increased expression (185):
WWOX, CDC14B, PDE9A, CCN5, CCT6B, IFT70A, ZNF606, DNALI1, SETX, USP20, SHOX2, KRT5, FZD1, MXRA7, TP63, MAGI2, SOCS6, PPIA, KRT15, PRRX1, SKI, PTGES, LPAR2, ARG2, ERMP1,
PSCA, TSSK1B, PTHLH, IFT56, RPL37, RHOBTB3, LOC155060, FBLN1, TRIB2, TIMP4, SYNDIG1, ROPN1B, SLC14A1, MR1, TBP, COL16A1, ZIC1, DZANK1, SLC16A7, FRAS1, IFT140, ZC2HC1C, SETBP1, UST, BMPR1A,
PDSS2, SEPTIN7, FZD7, S100A4, GNAL, PPIE, EYA1, TBC1D5, CFD, FHIT, ZNF177, CYLC2, NXN, ADARB1, SHCBP1L, MROH7, TNFSF14, PRAME, C1QTNF1, KRT13, PDIA2, B3GAT1, CROT, RFPL2, CYP1B1,
TMPRSS2, LMF1, NTRK2, FCGBP, SKIC2, PLPPR1, ZNF562, HOXA1, ITGAM, ANKMY2, TSPYL5, HBB, IGFBP1, LSAMP, AUTS2, MTMR1, PARD6B, MATCAP2, PRKACG, ARB2A, SRD5A3, TRIM38, ZNF136, LIFR, AQP1,
BCL7B, NIPSNAP2, TXNRD3, NEDD4L, EGFR, ARFIP1, CCPG1, PANK2, SIM2, KLHL2, PTK2B, IFT122, EOGT, SYNM, SLC4A7, MYH11, F3, SRPK2, ANKEF1, SLC22A5, ITGBL1, CADM1, GPRC5B, NUP43, CEMIP,
SYCP2, POM121L9P, EFS, GFAP, WTAP, PRSS16, PLEKHS1, DECR1, OR7A17, TSGA10, VAMP4, SMAD2, DTNA, TMEM231, CACNA1A, TBC1D12, TPST1, ANGPTL2, RBL2, AIRIM, TERF2, PARP3, ECM2, PDXK, GPR75,
SELPLG, BICC1, PLEKHF1, ALX3, PACRG, GALNT1, PDE10A, AKR1C2, FCER2, LOX, PENK, CISD1, DLX4, ZDHHC4, CLEC3B, TOPBP1, PDHA2, PYROXD1, SCARA3, HS3ST1, GATA1, FKBP9, ZNF180, ANPEP, RNF216,
GAS1, HAS2, MS4A5, OLIG2, CSTA, TSNAXIP1, EFHC2, ADNP2, NCALD, EIF2AK2

Decreased expression (245):
SCCPDH, SNRPF, VPS53, HJURP, PSMD1, ETFA, PSMD8, OR2W1, CCRL2, EEF1B2, CAVIN2, TPX2, ART4, GUCY2C, NRBP1, TIE1, CUL3, PDCD5, DYSF, EDN1, CD200, TUBA8, PLCL1, HILPDA, SERTAD3,
GPR50, STK25, TAS2R7, AAMP, TMPO, TNNT2, HS1BP3, NDUFA10, FKBP15, CERS6, TUBB2A, SLC2A4RG, SFTPB, SCN3B, NEUROD6, GNRHR, STMN3, ATP5PD, TOMM22, STX1A, VIL1, GIPC2, DTYMK, VDAC2, CSH1,
KCNA4, TGM2, MYO15B, UBE2S, BDH1, IHH, ILKAP, RAB11FIP3, FKRP, RPL19, BAK1, P2RX4, PFN1, CDH12, SAP30BP, HIF3A, F2RL2, E2F8, ROBO4, COPS5, MS4A2, GPA33, RALB, C1QBP, ARPC2,
NR1I2, UBE2J1, SIT1, RPL27A, AKR1A1, TBCE, UAP1L1, NOL12, DOK4, RAPGEF4, ATP5MC2, HOXA4, MRPS12, SLC9D1, SNRNP40, SERF2, EIF2S2, MRPL33, MTERF4, RNF130, MAS1, CCL2, OR2S2, SERPINA1, RAB3B,
KRTAP4-7, GRPEL1, HHLA2, MYO7A, CORO1C, LILRA3, STARD13, TMEM176A, MAST2, ADRM1, CACNB3, EIF3K, TTPA, ANXA6, DYNC1I2, ITFG1, THRAP3, TNFRSF17, SLC18A2, ERF, AP2S1, MYCT1, SNRPA, GNS, CDKN1A,
ITGB3, CD80, SLC22A11, MTNR1A, LAMP5, DGKE, LILRB1, TMA7, DAD1, LSR, FSHB, NUTF2, NT5DC2, MMP26, TTC1, RPS20, C1orf115, APOBEC1, DIPK2B, AJAP1, DNPEP, IL22RA1, SLC8A2, GH2, NUCLEOLIN,
COL4A2, MICA, OXA1L, ATP5F1C, MYOG, BCL2L10, ZFAND3, SFTPA2, DUSP3, PSMC3, TDG, IQSEC3, SFTPC, SLC25A3, TRAF3IP3, MEX3D, RPL3, DNAJC7, UCKL1, GREB1L, TMEM140, PSMB6, CYP19A1, EYA3, NEDD8,
PGBD5, RTN4, LSM7, ACE2, SLC17A4, RAB32, ARHGDIA, TXN, SIGLEC5, PCDHA5, EIF4EBP1, COPG1, NEFM, ARPP21, NOP16, CYP11A1, CLPTM1, MZB1, MPZ, OSTF1, ALLC, SLC17A9, MMP11, CDX2, FOXE3,
ACKR2, RPS26, LTA4H, CFDP1, DIDO1, NUP85, RNF126P1, CLIC4, RAB5C, ATG3, OLA1, ESD, PKMYT1, SNCG, CLEC1A, PTPRN, HIGD2A, TFG, FNDC3B, GPR22, CALY, PSME2, SEPTIN2, MBOAT7, SLC25A38,
CYSLTR2, PTCRA, ADSL, SLC15A3, HAO2, EIF2B3, ISOC2, TAC3, OPRK1, MRPL19, SCO2, BMP15, H2BC3, XRCC5, CDH5, KLF8, TBX19, LILRB4, ZFAND5, ASCL3

Set: BRD-K46298074
